Organism: Homo sapiens
Source: Harmonizome dataset GEO Signatures of Differentially Expressed Genes for Viral Infections
Set type: virus perturbation
Association: gene-virus associations by differential expression of gene following viral infection
Measurement: gene expression by microarray

Increased expression (300):
SNHG32, MAU2, SH3BP4, PCNX1, LRRC49, SQSTM1, SLC3A2, GLIS2, SIX4, TRIM39, EIF1, LTAP1, ASNS, NSMCE2, RBM4, ZNF592, CHMP4A, AMBRA1, RUBCNL, TRIM11, SPRING1, S100P, PTPN21, KANSL1L, AARS1,
BIRC3, BTN2A2, WWC1, TRIM27, CBX4, ASXL1, ACTMAP, BHLHE40, MAFF, ZNF821, SMAD7, CEP120, IP6K1, TNFRSF9, BAIAP2L1, JUN, PGAP1, NAB1, DHX9, CSRNP1, TRIM8, RNF114, ARIH2, SLC2A13, AKNA,
DENND5A, UBAP1, NUAK2, FZD5, KLHL24, DCAF8, KIFAP3, HBEGF, PPP1R15A, RPH3AL, UIMC1, CDV3, DENND4A, SRC, ADNP2, ZFP36, SYT11, IGFBP3, PHF23, RASSF1, PLAAT3, RBAK, SLC39A14, VLDLR, PPIE,
CYLD, JAK1, IFNGR2, FAM193A, ITPRIPL2, CRAMP1, LMCD1, PGBD5, RCAN2, SAT2, THPO, TXNIP, CPEB3, PAPPA, TMEM140, UBE2QL1, PIP4P1, ONECUT1, RIMKLB, BACH2, TRIB1, PLIN2, MAP3K1, C3orf62, RHOU,
PPM1E, RABGEF1, CCDC174, EPHA2, MAFK, RAB39B, HSPB8, GAP43, FOXP1, TBCE, PNRC1, OSTF1, PARD3, THRA, MOB3B, SARS1, YTHDF1, TPST1, SAMD11, USP32, PIEZO1, ZNF674, SOCS2, PARP6, FAF2,
UBC, MCM9, PTHLH, RABGAP1L, EMC8, PAK1, SERTAD3, VIM, PRXL2C, RNF41, ARMH3, PTPN22, ZNF207, FRAT2, PRKAB1, FBXW4, PIM3, GSE1, HNF1A, TNFRSF10D, HIPK3, CYP1A1, PPFIBP2, EHD4, ZBTB5,
NFKBIE, SLC1A4, MUL1, STX19, HEY1, MYC, EFNA1, NFE2L1, ETS2, ZFAND3, COQ6, SPINK1, NPC1, CLIC5, CELSR3, MAFG, ZBTB4, ARHGEF18, GRB10, ZFAND2A, ZNF764, CEP72, SDC4, CLTA, VTI1A,
YY1AP1, GADD45B, PLSCR4, RETREG1, CLTRN, ALAS1, DET1, IER2, ZXDB, CNST, INPP5J, CCN1, TSC22D3, ZMYM5, NFX1, MORC2, CRCP, SLC48A1, NAB2, AJUBA, TLK2, ZXDC, FABP3, EOMES, CC2D1B,
RORA, ZNF426, ELOC, USP39, BAMBI, TLNRD1, ATAD2B, BEX1, ATP6V1E1, ATG10, HMGXB3, SYNGR3, LGI2, INHBE, TMOD1, TBL2, DNAJC13, SERTAD1, CEBPG, SELENOS, CNOT4, TLK1, TNS3, REL, FNDC3A,
RUFY2, FILIP1L, C3orf52, ZNF654, AKAP8L, LOC100130503, LATS2, BAG3, YRDC, RUFY1, NPNT, KLF4, INTS4, BRD10, ZFYVE26, PRDM6, SIK2, RPRD1B, PDRG1, SLC43A1, WEE1, NOL4, PFKFB3, NPVF, ZNF583,
CYP3A7, FAM117B, ELF3, BUD31, ETV6, IGF2R, KIAA0586, GATA3, FAM167A, GATA6, MAD2L1BP, TMEM170A, AFDN, KAT5, MLLT6, LOC441666, SERPINE2, AKAP10, FGFR3, BOD1, HIVEP2, FURIN, IGF1R, TACC2, ZNF622,
DUSP10, FHIT, DDHD1, TGIF2, NINL, CBFA2T2, DLC1, FLCN, HCFC2, SNAP29, RFFL, SENP7, CREBRF, RAPGEF1, TTC21B, ZNF133, VMA12, KMT5A, UTP4, RAB10, TBX3, HYCC2, KANSL3, HTR1E, ITPKC

Decreased expression (300):
PPT1, HNRNPAB, PIK3C2B, LSM6, GINS2, C2orf72, QDPR, OLFM1, TF, FLOT2, CYB5A, CLP1, RFLNB, ZNF333, TMT1A, EFTUD2, PRELP, KIF2C, LOX, TASL, GTF2A2, JTB, CMTM1, EIF5A, DMBX1,
ABCF2, SLC6A6, CNPY2, PHB2, LILRB3, KHDRBS1, KCNB1, HYOU1, RIMS1, ALDH18A1, WDR4, IRGC, SNX21, VDR, RBP4, HSD17B2, STUB1, LDOC1, ESPN, SUMO3, PADI1, PLPP7, TMPRSS6, UBE2D4, GDF5,
SH3GL2, FAM89B, TCP1, GDPD5, MARCKSL1, SPAM1, MYL6, KLK13, PRDX4, SAMD9L, HGD, FGF20, GATAD2A, TGM2, COMMD7, NABP2, ERGIC1, NID1, SUCLG1, PFN1, IDH3B, KLK2, STX8, GRK6, NEDD8,
KIF20A, NUP210, MRPS23, DDC, SLC36A1, EIF3I, SEC13, PDGFRA, CAPZB, LHFPL3, CCNE1, A2ML1, KNG1, ARPC1A, GOT2, GINS1, ANAPC15, HMGA2, ALOX5AP, COL27A1, PPIA, TRIM28, TUBA1B, PRMT8, PSMC5,
DUT, CCDC69, ARHGDIA, AGXT2, PLEK, CRYBA2, KIF22, GPAA1, AGPAT1, ADISSP, ITK, ANKFY1, SERPINA1, RBP1, GPS2, TYMS, PABPC4, FAM234B, ZCCHC17, ADI1, RAB4B, HSPA8, LIPC, TM4SF4, GUSB,
SNX3, NRM, PCDHB2, KCNIP2, FABP1, KANK4, CD28, GRIA3, PSME3, ATP5F1C, EMC4, PGM1, UNC13B, GM2A, TJP2, LRFN2, DRG1, PSMD13, PDLIM1, GOSR2, BLTP2, CELA1, CALML4, PDCD11, NAA40,
ARHGAP33, FGF23, HADHA, TOMM22, C1orf53, EME1, PEBP1, PARP1, CDH5, IAH1, PTGES2, GRPEL1, CLU, ROR2, PPIF, TXNDC17, TAP2, ZNF334, SPCS1, LINC00612, ICAM5, SNUPN, H2BC12, RAB8A, CASP1,
MAP6, ZWINT, APEX1, LY86, HNRNPL, PPA2, TMEM106C, VDAC3, OPRK1, NLRP8, SUGP2, PRPF8, TCN1, UGT1A8, LRTM1, MAOB, MAP2K3, LNP1, MRM2, CTSB, UNKL, CAMK2B, CNPY4, FTH1, DNAJC11,
ACVR1B, PSMA2, SAA4, SSRP1, SRSF9, BCL7C, SMARCD1, HSPA1A, DNAJC5B, TM2D2, ST6GAL1, DCXR, SRD5A3, SUOX, SRRM3, TPD52L2, RRM2, SCN2A, OR2H2, FGF5, ADGRF5, UBE2L3, SERPINF2, PA2G4, CMA1,
HADHB, SPG7, DKK2, SLC25A1, COX5A, ALDH3A2, CTPS1, SLC25A10, CEP250, POLD1, NR2F2, ARF3, EXOC2, DDX41, POP5, TIMM8B, GNRHR, GFOD2, IKZF1, MTARC1, NCAPH, KRABD2, GANAB, ENOSF1, EXOSC2,
KIAA1217, PRLHR, POP4, POLR2A, SPDEF, LPAL2, SCGN, CAMK2G, SERPINC1, TMEM98, TMEM201, MEP1A, LGALS3, DSCR8, SNORA17B, ACTC1, SNRPB, NDUFAF8, SLC25A5, PCBD1, IL36RN, PPP1R7, MGST1, ATP1B4, FOXM1,
PEX19, SLC25A44, PSMB2, WIPI2, SIRPD, MX2, LARS2, SOD1, NDUFC2, TBC1D2B, ZNF428, ANXA6, SLN, DTX4, HUNK, MRPL51, HTATIP2, CCL11, TMEM97, ARFIP2, ITM2C, GLO1, DUSP18, PDCD6, RAB40C

Gene list: HCV JFH1_96Hour-Huh7_5_1c2_None_GSE29889
Study: GSE29889
Link: http://www.ncbi.nlm.nih.gov/geo/query/acc.cgi?acc=GSE29889
